Genes Up-Regulated In HDACi-4b Treated PBMCs From Friedreich Ataxia Carriers Vs Controls GSE30933
Mus musculus, Enrichr library HDSigDB Mouse 2021

Study: GSE30933
Set type: gene signatures collected for Huntington's disease research
Resource: https://www.hdinhd.org/

Genes (393):
Irf2bp2, Nudt14, Man1b1, Mst1, Sipa1, Slc3a2, Flad1, Hsd17b14, Zbtb48, Itgal, Bscl2, Slc25a19, Nme3, Nlgn2, Cstf3, Comt, Hgh1, Plxna3, Tmem234, Rhbdd2, Tspan32, Josd1, Pla2g15, Als2cl, Ntn5,
Cdh23, Mapk13, Cox15, Spsb3, Wnt10b, Top3b, Mcrip1, Ctsf, Aoc1l1, Itga5, Fam3a, Efemp2, Cpq, Ltbp4, Mical1, Mrpl43, Eef1d, Emd, Renbp, Dpm3, Amt, Cinp, Nfkbid, Slc43a2, Alg3,
Cdk5rap3, Samd3, Dpep2, Eif2ak1, Fads3, Atp6v0a1, Sft2d3, Gpx1, Eml3, Brd9, Dcxr, Osgin1, Sparc, Ehmt1, P3h3, Abhd16a, Sdr39u1, Eif3g, Ocel1, Mutyh, Dido1, Plcb2, Fbxo44, Hmgcl, Akap8l,
Syne4, Gabbr1, Wnt10a, Osbpl7, Capn3, Ptcd1, Tnfrsf14, Rpp21, Lrch4, Ano10, Selenoo, Selenom, Arfgap2, Tmem175, Entpd6, Cbr3, Strada, Tyk2, Tmem120a, Wdr86, Uba7, Scamp3, Capg, Tapbp, Nol12,
Reep6, Fig4, Nsmf, Shfl, Nudt16l1, Galk1, Adam15, Pin1rt1, Flcn, Flywch1, Armcx3, Cnnm3, Decr2, Rgl2, Copg1, Cldn15, Pi4kb, Sema4f, Rbm43, Prss16, Hgs, Fahd2a, Apba3, Stx1a, Aspscr1,
Pced1a, Ficd, Zp3, Plekhf1, Cldn7, Taf10, Daglb, Rapgef1, Fndc11, Cnn2, Rab4b, Bag6, Nadsyn1, Ldoc1, Tnfrsf1b, Ripk3, Tpd52l2, Gnl1, Adcy4, Rcn3, Nrbp2, Cpsf2, Slc33a2, Emp1, Dennd1c,
Rassf7, Mvb12a, Noxa1, Lmna, Ypel3, Trabd, Nfya, Fbxw4, Col9a2, Tnnc1, Traf1, Vkorc1, Tmem205, Tcf25, Plec, Sult1a1, Mxd4, Ythdc1, Nsun5, Tmc8, Gak, Alox5, Id2, Eno3, Terf2ip,
Dnm1, Plxdc1, Pidd1, Arpc4, Mgat1, Trim3, Nsmce1, Timm17b, B4galt7, Arhgef2, Tpra1, Mob3a, Adi1, Aplp2, Cmip, Asah1, Tysnd1, P4ha2, Dgcr6, Tbc1d2b, Tmem94, Lpar6, Loxl3, Rsrp1, Pilrb2,
Rpl8, Fxyd2, Alg13, Col6a1, Phykpl, Slc25a34, Mamdc4, Rras, Tut1, Dhdh, Ssh3, Cat, Robo3, Cdk11b, Dhrs11, Rnf166, Snhg11, Prrt2, Tagln, Txnrd2, Pomt1, Lrsam1, H2aj, Ankhd1, Slc26a6,
Cabin1, Kctd17, Sharpin, Arhgap27, Kat2a, Pigq, Gimap6, Izumo4, Agap3, Tmem9, Abhd4, Adhfe1, Pyroxd2, Lat, Apobr, Def8, Abtb1, Phf19, Dgat1, Eif5a, Uros, Ces4a, Camkk2, Pask, Ezr,
Mllt6, Krt72, Coro6, Npepl1, Tpm2, Dpep3, Snx8, Triobp, Zyx, Accs, Tkfc, Fam193b, Slc26a11, Cog1, Brat1, Banp, Rps19bp1, Nin, Smarcd3, Pstpip1, Gstm2, Cxcr4, Gtpbp2, Cdk10, Igflr1,
Actr1a, Cpsf1, Snx20, Them6, Ubxn6, Sirpa, Col18a1, Pigg, Lamtor4, Ppm1k, Metrnl, Stmn3, Crat, Pnpla7, Tubb3, Pcyt2, Trip6, Pnma3, Slc16a11, Telo2, Tmem80, Atp6v0c, Apbb3, Lztr1, Ctsd,
Wdr6, Tmem143, Med16, Col6a2, Cep250, Gsdmd, Hps3, Frs3, Zbtb25, Spata20, Dmac1, Slc67a1, Ubac2, C1qtnf6, Btn2a2, Arhgap30, Gucd1, Camk1d, Napb, Vps28, Adora2a, Kmt5c, Sf3a2, Cox19, Rasal1,
Krt73, Neil1, Ccdc106, Atg16l2, Capn11, Ltk, Elane, P2rx1, Tmem115, Avpi1, Arhgap33, Heatr5b, Scamp2, Mbd6, Ccs, Cyth4, Rpp25l, Acadvl, Sigirr, Tnk2, Baiap2l2, Dnajb2, Rnf123, Cfp, Plcd1,
Acap3, Mlph, Paqr4, E4f1, Tmem219, Tubg2, Csad, Dpp7, Dynlrb1, Map3k6, Slc8b1, Vps52, Zfand2b, Arhgap4, Pop5, Creld1, Ddx41, Cfap410, Rnpep, Hagh, Tfpt, Zgpat, Trim65, Map4k1, Rusf1,
Plekhg4, Ascc2, Caly, Rnase4, Slc29a2, Rgs11, Klhl22, Jaml, Zmynd10, Trpm4, Elf4, Thra, Armcx4, P3h1, Dnajc4, Tcirg1, Ada, Usf1
